Gene set: Expressed Cardiomyocytes Dnmt1 72 GSE81446 1
Species: Mus musculus
Database: Enrichr library RNAseq Automatic GEO Signatures Mouse
Study: GSE81446
Set type: genes differentially expressed between conditions of a GEO RNA-seq study

Up-regulated or higher (250):
9930111J21Rik1, AA414768, Abi3, Ablim3, Acer2, Actc1, Actn2, Adam33, Adcy7, Adprhl1, Adra1b, Aff2, Akap6, Aldh1a1, Alpl, Ank3, Ankrd1, Aox1, Apcdd1, Aqp1, Aqp4, Arhgap26, Art3, Atp2a2, BC030336,
Bcl6, Bmp4, Btg2, Cacna1s, Camk2b, Cap2, Casq1, Casq2, Casz1, Cbfa2t3, Ccdc9b, Cers4, Cfi, Chpt1, Chrm2, Cidea, Ckmt2, Clcn3, Cmya5, Cobl, Col4a3, Col4a4, Colq, Coq8a, Crebl2,
Crhr2, Crip2, Cryab, Csf2rb2, Ctnnal1, Cyp1a1, Ahrr, Cyp4b1, Dab2, Depp1, Dglucy, Dsc2, Dsp, Dusp1, Dusp3, Edn1, Epn3, Esrrg, Etv1, Fam174b, Fam184a, Fbxo40, Fgf1, Fhod3, Fktn, Fmo2,
Fmod, Frem2, Frmd4b, Fry, Fsd2, Fuca2, Fzd6, Gcgr, Gja1, Gldc, GM10040, Gm28661, Gm29216, Gm7694, Gm8458, Gm9722, GM9864, Gpd1, Grip2, Gstm2, H1f4, Hcn1, Heph, Hjv, Hr,
Hspa4l, Ids, Ifngr2, Igfbp5, Inpp5j, Ism1, Itga10, Itgb1bp2, Itgb6, Itpr1, Itpr2, Klhl31, Lars2, Lif, Lima1, Lingo1, Lmo7, Lmod2, Lnx1, Lpl, Lratd2, Lrrc10, Lrrc75b, Lrrk2, Lynx1,
Magi3, Mamld1, Map3k7cl, Map4k2, Me3, Mest, mt-Cytb, mt-Nd1, mt-Nd2, mt-Nd4, mt-Nd4l, Mtmr1, Mtrnr2l7, Mybpc2, Mybpc3, Myh1, Myh6, Myl1, Mylk3, Mylk4, Myo18a, Myo18b, Myom2, Mypn, Myzap,
Nav2, Nebl, Noct, Nos1ap, Nppa, Nppb, Npr1, Npr3, Nrap, Nt5e, Obscn, P2rx1, P3h2, Padi3, Pak6, Pam, Pcsk5, Pcsk6, Pde4dip, Pdgfd, Perm1, Pip5k1b, Pirt, Plac9, Plekha6,
Plekhh1, Plin4, Plppr5, Plxna4, Pnpla3, Popdc2, Prkaa2, Prkab2, Pten, Ptprd, Ptprq, Rab3gap1, Rassf3, Rbm20, Rcan2, Resf1, Rftn1, Ryr2, Sat1, Scn5a, Serpina9, Setd7, Sfrp4, Sgcb, Sgk1,
Sh2d4a, Sh3rf2, Slc17a7, Slc19a2, Slc38a6, Smpx, Sned1, Sntb1, Sorbs2, Sorl1, Spns2, Sprr2a2, Sprr2a3, Sprr3, Spta1, Sptb, Ssh2, St8sia1, Strip2, Styxl2, Synpo2l, Tdrp, Tecrl, Thbs4, Thg1l,
Thrb, Tmcc3, Tmem108, Tmem170b, Tmod1, Tmx4, Tnnc1, Tnni3k, Tnr, Tns4, Trabd2b, Trdn, Trim2, Trim63, Tspan18, Ttn, Unc5b, Vnn1, Wdr31, Wdr35, Xirp1, Zbtb20, Zfp462, Zfp991

Down-regulated or lower (250):
Msantd4, Tgif1, Vcan, Medag, Bri3, Pdzd8, Nid1, Serpina3i, Stard5, Lrfn4, Kif3c, Gab2, Fsaf1, Nlgn2, Gm6863, Kctd15, Ube2q2, Zfand3, Dnm1, Nab1, Rplp2, Foxp1, Mamdc2, Atf4, Cmtm6,
Tesk1, Eif2s2, Zfp180, Tnxb, Acot2, Dcn, Selenow, 9130401M01Rik, Sh3bgrl2, Xpot, Col5a2, Ilrun, Trim27, Psme2, Sars1, Tbc1d12, Tyro3, Nkain1, Sbk1, Crlf2, Tmem176b, Septin11, Prkcb, Tcof1, Casp12,
Rpl6, Pde1a, Hspa9, Adgrg2, Klf16, Rpl39, Pcdhgc5, Rpl23a, Galnt2, Spg21, Hnrnpab, Tpbg, Lhx9, Cyb5r1, Ccdc3, Aldh1l2, Synpo2, Rps6ka4, Shisa4, Rnf128, Slit2, Aplp1, Dact1, Eprs1, Vti1a,
Axl, Uba52, Inafm1, Nars1, Cars1, Actn1, Npm1, Lpp, Tmem47, Filip1l, Set, Syn3, Galnt17, Cstb, Selenoi, Socs2, Gm13167, H13, Uri1, Col7a1, Slc6a9, Ybx3, Mmp14, Tmem45a, Cnot6,
Slc7a5, Rcc2, Lgals3, Pogk, Tor3a, Metap1, Akt1, Ankmy2, Micu1, Msn, Gucy1a1, Vasp, Mcm6, Hdgf, Itgb5, Rpl27, Xxylt1, Sox4, Fmr1, Smarca5, Ddit3, Crispld2, Nkd2, Psat1, Nbl1,
Slc3a2, Mettl9, Snai1, Wars1, Src, Rps26, Shmt2, Septin9, Ptn, Rps20, Ppp6c, Rnf26rt, Arhgef2, Aif1l, Slc20a2, Kpna2, Fbxl19, Trib3, Ppp1r14b, Vangl2, Mthfd2, Eif3c, Jdp2, Nradd, Adgrb2,
Nphs1, Lars1, Esd, Cpne1, Gm10175, Rcn1, Rps16-ps2, Fbln1, Rpl28-ps1, Gpbp1, Cfap43, Plscr3, Scpep1, Mfge8, Smo, Gdf1, Rab12, Tram1, Dnmt1, Ptprn, Strap, Ubac2, Ptp4a2, Gpt2, Smc5,
Inhba, Arpc1b, Cald1, Cmtm7, Eif4ebp1, Dkk3, Nampt, Pawr, Chtop, Pak1ip1, Naa50, Gas7, Tfdp1, Mex3a, Olr1, Tbl1x, Pmepa1, Hnrnpf, Yars1, Col18a1, Abcb10, Plekhf1, Gm7658, Mtus2, Man1b1,
Pknox2, Sgms2, Gpr153, Yes1, Rpl15-ps3, Asns, Dnpep, Anp32b, Rab4b, Vat1, Pck2, Timp3, Fjx1, Aars1, Meis3, Marcksl1, Tbc1d20, Arl5a, Tspo, Fat4, Tlnrd1, Gatad1, Lhfpl2, Chac1, Dchs1,
Psph, Gm8730, Mvb12a, Rps3a2, Tlk2, Lsr, Rhog, Pdgfrb, Ctnnd1, Csnk1a1, Mthfd1l, Sdc3, Tgfb1, Prkar2b, Fam78b, Gars1, Plekho2, Ptges3, Cblb, Ago2, Mgst1, Snx5, Phgdh, Rpl13, Fubp1
